Gene list: Idarubicin (hydrochloride)_SK-MEL-2
Species: Homo sapiens
Database: Harmonizome dataset Tahoe Therapeutics Tahoe 100M Perturbation Atlas
Description: Idarubicin (hydrochloride) perturbation in SK-MEL-2 cell line (Tahoe Therapeutics)
Set type: drug perturbation
Association: gene-drug perturbation associations by differential expression of gene following drug perturbation
Measurement: gene expression by RNA-seq

Increased expression (100):
- AKAP12 (A-kinase anchoring protein 12)
- IGFBP3 (insulin like growth factor binding protein 3)
- FNDC3B (fibronectin type III domain containing 3B)
- SIPA1L1 (signal induced proliferation associated 1 like 1)
- HDAC9 (histone deacetylase 9)
- MSN (moesin)
- PPFIA1 (PPFI scaffold protein A1)
- TPM3 (tropomyosin 3)
- SMAD3 (SMAD family member 3)
- EIF3A (eukaryotic translation initiation factor 3 subunit A)
- RTN4 (reticulon 4)
- NFE2L1 (NFE2 like bZIP transcription factor 1)
- ANGPTL4 (angiopoietin like 4)
- IGF2BP2 (insulin like growth factor 2 mRNA binding protein 2)
- FLNA (filamin A)
- DPYD (dihydropyrimidine dehydrogenase)
- KTN1 (kinectin 1)
- PRRC2C (proline rich coiled-coil 2C)
- BCL6 (BCL6 transcription repressor)
- PCBP3 (poly(rC) binding protein 3)
- CALD1 (caldesmon 1)
- ZNF608 (zinc finger protein 608)
- ARHGAP21 (Rho GTPase activating protein 21)
- NR3C1 (nuclear receptor subfamily 3 group C member 1)
- SOX6 (SRY-box transcription factor 6)
- GRID2 (glutamate ionotropic receptor delta type subunit 2)
- CTSB (cathepsin B)
- GOLGB1 (golgin B1)
- NOTCH2 (notch receptor 2)
- HSPA8 (heat shock protein family A (Hsp70) member 8)
- CCNL1 (cyclin L1)
- SVIL (supervillin)
- GBE1 (1,4-alpha-glucan branching enzyme 1)
- HIVEP2 (HIVEP zinc finger 2)
- NBPF15 (NBPF member 15)
- RANGAP1 (Ran GTPase activating protein 1)
- PRRC2B (proline rich coiled-coil 2B)
- EEF1A1 (eukaryotic translation elongation factor 1 alpha 1)
- RPS6KA3 (ribosomal protein S6 kinase A3)
- PTK2 (protein tyrosine kinase 2)
- BPTF (bromodomain PHD finger transcription factor)
- FAM3C (FAM3 metabolism regulating signaling molecule C)
- TRIP12 (thyroid hormone receptor interactor 12)
- DHX40 (DEAH-box helicase 40)
- CD59 (CD59 molecule (CD59 blood group))
- MAGI2 (membrane associated guanylate kinase, WW and PDZ domain containing 2)
- SERPINA3 (serpin family A member 3)
- RB1CC1 (RB1 inducible coiled-coil 1)
- ZBTB38 (zinc finger and BTB domain containing 38)
- CEP128 (centrosomal protein 128)
- FBXO32 (F-box protein 32)
- ELL2 (elongation factor for RNA polymerase II 2)
- PGAM4 (phosphoglycerate mutase family member 4)
- YBX3 (Y-box binding protein 3)
- HUWE1 (HECT, UBA and WWE domain containing E3 ubiquitin protein ligase 1)
- DLGAP4 (DLG associated protein 4)
- MYH9 (myosin heavy chain 9)
- NSUN6 (NOP2/Sun RNA methyltransferase 6)
- WWTR1 (WW domain containing transcription regulator 1)
- TUT7 (terminal uridylyl transferase 7)
- ROCK2 (Rho associated coiled-coil containing protein kinase 2)
- MAML2 (mastermind like transcriptional coactivator 2)
- AEBP1 (AE binding protein 1)
- MELTF (melanotransferrin)
- EHBP1 (EH domain binding protein 1)
- FHIP1A (FHF complex subunit HOOK interacting protein 1A)
- ETV6 (ETS variant transcription factor 6)
- PLOD2 (procollagen-lysine,2-oxoglutarate 5-dioxygenase 2)
- JMJD1C (jumonji domain containing 1C)
- DDX24 (DEAD-box helicase 24)
- IL6R (interleukin 6 receptor)
- RNF24 (ring finger protein 24)
- SDK1 (sidekick cell adhesion molecule 1)
- OSBPL10 (oxysterol binding protein like 10)
- WNK1 (WNK lysine deficient protein kinase 1)
- ASH1L (ASH1 like histone lysine methyltransferase)
- YTHDC1 (YTH N6-methyladenosine RNA binding protein C1)
- ICAM1 (intercellular adhesion molecule 1)
- SERPINE1 (serpin family E member 1)
- KPNA4 (karyopherin subunit alpha 4)
- NRIP1 (nuclear receptor interacting protein 1)
- DHFR (dihydrofolate reductase)
- IGF2 (insulin like growth factor 2)
- SEPTIN10 (septin 10)
- ADAM10 (ADAM metallopeptidase domain 10)
- FAM219A (family with sequence similarity 219 member A)
- EIF4H (eukaryotic translation initiation factor 4H)
- PUM1 (pumilio RNA binding family member 1)
- RBM39 (RNA binding motif protein 39)
- ITGA2 (integrin subunit alpha 2)
- ETS1 (ETS proto-oncogene 1, transcription factor)
- KMT2D (lysine methyltransferase 2D)
- OSMR (oncostatin M receptor)
- SRRM2 (serine/arginine repetitive matrix 2)
- SYNE2 (spectrin repeat containing nuclear envelope protein 2)
- KDM5A (lysine demethylase 5A)
- RASSF8 (Ras association domain family member 8)
- LUC7L2 (LUC7 like 2, pre-mRNA splicing factor)
- TSG101 (tumor susceptibility 101)
- MLXIP (MLX interacting protein)

Decreased expression (100):
FN1, NLGN1, NRG3, VIM, IMMP2L, LSAMP, HSPA5, GAPDH, FMN1, SLC39A11, HSP90B1, RPL35A, SQSTM1, PTMA, FTL, HNRNPA2B1, PFKFB4, RPL23, TMSB10, RPS3, PGK1, LDHA, RPLP1, MT2A, PMEL,
ZBTB20, KCNQ5, FRMD4A, MSI2, RPL31, CHST11, PRELID2, ARL6IP1, TBL1XR1, VDAC1, RPS24, TENM1, IGF1R, RPL38, TPT1, CNIH3, NEDD4L, CCND1, RPL11, EIF1, SMYD3, CANX, GARS1, FHIT, RBMS3,
FYN, KAZN, ACTG1, RPS23, RPL12, SERPINE2, SREBF2, TNNC1, SBF2, DLGAP1, ASPH, CA8, HMGA1, MICAL3, FMNL2, HSPD1, RPS21, ST6GAL1, HSP90AA1, PTPRM, CTTN, ERO1A, ERC1, NAP1L1, CFAP20DC,
RAB7A, INTS6, MAML3, BCAS3, PDE10A, EIF3E, DDX17, UBE2E2, PKM, DIP2C, RPL34, RPS8, MARCHF1, SPDYA, RPLP2, EXT1, RPL27A, RNF213, P4HB, UPP1, KIAA1549L, GFPT1, LINGO2, IER3, RPL19
